Organism: Homo sapiens
Source: Harmonizome dataset CM4AI KOLF21J CRISPRi Gene Perturbation Atlas
Set type: gene perturbation
Association: gene-gene perturbation associations by differential expression of gene A following perturbation of gene B
Measurement: gene expression by RNA-seq

Increased expression (237):
GRXCR1, CD19, IL22RA1, CAMP, TRIM15, TSGA13, NDST4, CAPNS2, PNMA5, HYAL4, SERPINA10, FGD2, HTR6, FPR2, PRB1, SLC22A11, FABP9, GJA3, FOXQ1, CD274, CD96, PDE6A, GRXCR2, RIMBP3, TBX18,
ANKK1, S100A2, NPIPA3, RFX6, BFSP2, RASSF6, GALR2, SERTM1, KIAA1755, CLEC5A, TMEM72, ADGB, CRISP2, SLC25A47, OSR2, PAX7, SIGLEC9, SLC30A4, DIRAS2, PBOV1, CA6, SLC10A5, KLHL33, TMEM276-ZFTRAF1, P3R3URF,
STING1, SEPTIN14, ERVW-1, GIPC3, GBP3, AVPR1A, CLDN16, FOXC1, AJM1, WDR97, H2BC3, COXFA4L3, SCPPPQ1, SPMAP2, H4C15, SPAAR, AKAIN1, LY6L, CLEC20A, GARIN1A, DYNLRB2, GATA1, GATA6, C6orf118, LEF1,
BHLHA9, TLR6, GOLGA7B, IL31RA, CLDN9, WDR38, PTPRH, RASAL3, UTS2, PCK1, PARVG, CLEC6A, CNGA3, ABCB11, PNPLA1, OR10AG1, TAS1R2, FGFBP2, GTSF1, PTPRC, PRPH, LCNL1, ESAM, LRRC32, A3GALT2,
KCNK4, DNAH12, C18orf63, SLC38A3, RORC, FAIM2, PSG3, PCDHAC2, PPY, NPAS4, CARNS1, NUTM2D, LPAR5, TBC1D21, CEBPE, DQX1, ISL1, TP63, KLK3, STX11, B4GALNT2, UTS2R, GSTA5, LY96, BCO1,
APOC2, SLC38A8, ARR3, HHLA2, SOSTDC1, PRM1, SULT2A1, PKDREJ, GPR61, C10orf105, NLRP8, SSX3, MEIG1, ICAM2, ZBBX, DMRTB1, ZNF831, C5orf46, ST18, KRTAP8-1, DISP2, TWIST1, NPY2R, PRSS22, CLEC18A,
TEX29, FGF8, ATP6AP2, DUSP28, CCDC158, SPDYE2B, GLCE, FSD1, PYGB, KANTR, CAPN14, HIVEP1, SDHAF4, ZMIZ2, C21orf58, OSBPL5, ART4, ZC3H7B, NRBF2, ANKRD12, ZIM3, SERGEF, PRTN3, GDNF, PHYHD1,
ENY2, CWC15, HMGA1, CCDC175, METTL9, UNC13A, GPR26, DPRX, OTUD6A, RNF6, TMIE, TDRD1, KDM5C, FLRT1, PFN4, FGF18, TEX46, CLUL1, TBC1D19, VEGFD, ANKRD61, LOXL4, MGARP, FSCN3, CRIP1,
QTGAL, ARL6, RHOA, NDUFS2, LYSMD4, JAK3, NLRP3, CISH, AP1M1, MALRD1, S100A10, FAM219B, GRB2, CD2AP, HLTF, SLC30A6, CLK4, MAPK8IP1, NME1, LRP2, KDELR2, HNRNPLL, KIF9, FRS2, IGSF9,
ENPEP, ORC6, GNPDA1, GALNT6, FBXL15, MUC12, DENND11, CRELD1, TTLL6, SOWAHC, STX19, FAM227B

Decreased expression (120):
- NFAM1 (NFAT activating protein with ITAM motif 1)
- TMPRSS13 (transmembrane serine protease 13)
- ALLC (allantoicase)
- LAMP3 (lysosome associated membrane protein 3)
- TAS2R5 (taste 2 receptor member 5)
- ROM1 (retinal outer segment membrane protein 1)
- PVRIG (PVR related immunoglobulin domain containing)
- COX7A1 (cytochrome c oxidase subunit 7A1)
- NPIPB8 (nuclear pore complex interacting protein family member B8)
- NGB (neuroglobin)
- CCDC154 (coiled-coil domain containing 154)
- SLX1A (structure-specific endonuclease subunit SLX1A)
- GALNT5 (polypeptide N-acetylgalactosaminyltransferase 5)
- FBLN5 (fibulin 5)
- BRINP3 (BMP/retinoic acid inducible neural specific 3)
- SUSD2 (sushi domain containing 2)
- SH2D7 (SH2 domain containing 7)
- CCNB3 (cyclin B3)
- PCDHGB3 (protocadherin gamma subfamily B, 3)
- SHE (Src homology 2 domain containing E)
- OR2B6 (olfactory receptor family 2 subfamily B member 6)
- SLC33A1 (solute carrier family 33 member 1)
- PCDHGA11 (protocadherin gamma subfamily A, 11)
- RNF112 (ring finger protein 112)
- SPI1 (Spi-1 proto-oncogene)
- GOLGA8H (golgin A8 family member H)
- PCDHA11 (protocadherin alpha 11)
- CFI (complement factor I)
- HAO2 (hydroxyacid oxidase 2)
- FSHR (follicle stimulating hormone receptor)
- CTXND1 (cortexin domain containing 1)
- VWA3A (von Willebrand factor A domain containing 3A)
- CFP (complement factor properdin)
- H4C14 (H4 clustered histone 14)
- HDDC2 (HD domain containing 2)
- IQCN (IQ motif containing N)
- CXCR4 (C-X-C motif chemokine receptor 4)
- ARRDC2 (arrestin domain containing 2)
- MRPS25 (mitochondrial ribosomal protein S25)
- APOOL (apolipoprotein O like)
- FAM171B (family with sequence similarity 171 member B)
- CA12 (carbonic anhydrase 12)
- PAPSS2 (3'-phosphoadenosine 5'-phosphosulfate synthase 2)
- GPSM1 (G protein signaling modulator 1)
- STK40 (serine/threonine kinase 40)
- NEURL1 (neuralized E3 ubiquitin protein ligase 1)
- FSD2 (fibronectin type III and SPRY domain containing 2)
- KIF18B (kinesin family member 18B)
- COMMD5 (COMM domain containing 5)
- MRE11 (MRE11 double strand break repair nuclease)
- TADA1 (transcriptional adaptor 1)
- PUS7L (pseudouridine synthase 7 like)
- NCOA6 (nuclear receptor coactivator 6)
- VPS39 (VPS39 subunit of HOPS complex)
- MRFAP1L1 (Morf4 family associated protein 1 like 1)
- SLC30A5 (solute carrier family 30 member 5)
- RPAIN (RPA interacting protein)
- PARP8 (poly(ADP-ribose) polymerase family member 8)
- PPFIA4 (PPFI scaffold protein A4)
- PARS2 (prolyl-tRNA synthetase 2, mitochondrial)
- GABRR2 (gamma-aminobutyric acid type A receptor subunit rho2)
- HNRNPL (heterogeneous nuclear ribonucleoprotein L)
- OTX2 (orthodenticle homeobox 2)
- IFT172 (intraflagellar transport 172)
- LAMA4 (laminin subunit alpha 4)
- CYGB (cytoglobin)
- GPR137 (G protein-coupled receptor 137)
- SSR1 (signal sequence receptor subunit 1)
- RAPGEF3 (Rap guanine nucleotide exchange factor 3)
- SLC24A1 (solute carrier family 24 member 1)
- CKS1B (CDC28 protein kinase regulatory subunit 1B)
- CHN2 (chimerin 2)
- SFT2D3 (SFT2 domain containing 3)
- SLITRK5 (SLIT and NTRK like family member 5)
- EGFL7 (EGF like domain multiple 7)
- ZNF547 (zinc finger protein 547)
- ZNF621 (zinc finger protein 621)
- SMC1A (structural maintenance of chromosomes 1A)
- RGPD6 (RANBP2 like and GRIP domain containing 6)
- NHLH1 (nescient helix-loop-helix 1)
- CDO1 (cysteine dioxygenase type 1)
- PCDHB14 (protocadherin beta 14)
- WAS (WASP actin nucleation promoting factor)
- ITIH4 (inter-alpha-trypsin inhibitor heavy chain 4)
- SLC5A2 (solute carrier family 5 member 2)
- SUMO3 (small ubiquitin like modifier 3)
- DHRS11 (dehydrogenase/reductase 11)
- ACTMAP (actin maturation protease)
- BCAN (brevican)
- CD58 (CD58 molecule)
- NUDCD2 (NudC domain containing 2)
- GIGYF1 (GRB10 interacting GYF protein 1)
- HAVCR2 (hepatitis A virus cellular receptor 2)
- CUL4A (cullin 4A)
- LAMA5 (laminin subunit alpha 5)
- TMPO (thymopoietin)
- ACTRT3 (actin related protein T3)
- TKFC (triokinase and FMN cyclase)
- TENM1 (teneurin transmembrane protein 1)
- AKT3 (AKT serine/threonine kinase 3)
- SYT17 (synaptotagmin 17)
- MCPH1 (microcephalin 1)
- ZSCAN12 (zinc finger and SCAN domain containing 12)
- SCYL1 (SCY1 like pseudokinase 1)
- NUP98 (nucleoporin 98 and 96 precursor)
- CHTF18 (chromosome transmission fidelity factor 18)
- MYO9A (myosin IXA)
- PIWIL4 (piwi like RNA-mediated gene silencing 4)
- CBLC (Cbl proto-oncogene C)
- LHFPL2 (LHFPL tetraspan subfamily member 2)
- PTPRE (protein tyrosine phosphatase receptor type E)
- GREB1L (GREB1 like retinoic acid receptor coactivator)
- N4BP2 (NEDD4 binding protein 2)
- BCL3 (BCL3 transcription coactivator)
- STPG4 (sperm-tail PG-rich repeat containing 4)
- FKBP7 (FKBP prolyl isomerase 7)
- KLHL9 (kelch like family member 9)
- MYO1D (myosin ID)
- ITPR3 (inositol 1,4,5-trisphosphate receptor type 3)
- AURKC (aurora kinase C)

Set: TIE1
tyrosine kinase with immunoglobulin-like and EGF-like domains 1. This gene encodes a member of the tyrosine protein kinase family. The encoded protein plays a critical role in angiogenesis and blood vessel stability by inhibiting angiopoietin 1 signaling through the endothelial receptor tyrosine kinase Tie2. Ectodomain cleavage of the encoded protein relieves inhibition of Tie2 and is mediated by multiple factors including vascular endothelial growth factor. Alternatively spliced transcript variants encoding multiple isoforms have been observed for this gene. [provided by RefSeq, Nov 2011] (NCBI Entrez Gene Database, 7075)
